Organism: Rattus norvegicus
Source: Enrichr library DrugMatrix
Set type: genes differentially expressed in rat or human cells and tissues after a compound
Resource: https://ntp.niehs.nih.gov/drugmatrix/

Up-regulated or higher (319):
Abra, Acadm, Acadvl, Acat1, Acta1, Acta2, Adamts1, Afg3l2, Akr1c14, Alas1, Aldh6a1, Anapc11, Anp32a, Anxa1, Anxa2, Anxa5, Ap1s2, Ap2m1, Apol9a, Apoo, Arhgap21, Arl4a, Arpc1a, Atf3, Atp5f1a,
Atp5f1c, Atp5mc1, Atp5mc2, Atp5mf, Atp5po, Bckdhb, Bola1, Bola3, Btbd8, Btg2, Bzw1, C1h11orf58, C1qc, Calm2, Capg, Cav1, Ccl2, Ccl5, Ccn2, Ccng1, Cct2, Cd36, Cd74, Cebpd, Cfl1,
Chchd3, Chmp5, Chrac1, Cisd1, Cisd3, Clic5, Cmbl, Cmc1, Cmpk1, Col4a1, Coq10a, Coq3, Coq7, Cox14, Cox17, Cox5a, Cox6a2, Cox7b, Cox8b, Cr1l, Crem, Cryab, Csrp3, Ctbs, Cycs,
Cyp51, Dcn, Decr1, Depp1, Dgcr6, Dhrs7c, Dot1l, Dstn, Echs1, Eci3, Edf1, Eef1b2, Eef1g, Eif2s1, Eif2s2, Eif3h, Eif4a1, Eif5, Enc1, Enpep, Esam, Esd, Etfb, Fabp4, Fahd2a,
Fam162a, Fgf9, Fgl2, Fh, Fkbp1a, Flna, Fmc1, Fth1, Gadd45a, Gatad2b, Gclm, Git2, Glrx3, Gstp1, H2az2, Habp4, Hikeshi, Hltf, Hsd17b10, Hspa8, Hspb7, Hspb8, Hspe1, Icam2, Ifngr1,
Ifrd1, Igfbp3, Ilk, Ipo7, Irf7, Itgb1bp2, Itpa, Jade1, Jam2, Jtb, Kdelr1, Ldhb, Lgals1, Lmcd1, Lmod2, LOC100910973, Lrpprc, Lsp1, Lypla1, Lyz2, Manf, Med21, Mesd, Mfn1, Mif,
Mlip, Mmp14, Mmrn2, Mrpl16, Mrpl18, Mrpl32, Mrps14, Mrps15, Mrps25, Mrps28, Mtx2, Myadm, Mybpc3, Myh9, Napg, Naxe, Ndufa10l1, Ndufa3, Ndufa5, Ndufb11, Ndufb7, Ndufb8, Nit2, Nme1, Npm1,
Npy, Nrep, Nsa2, Nudt3, Oip5-as1, Ola1, Ostf1, Oxr1, Pacc1, Papolb, Park7, Pdcd2, Pdk4, Pdlim1, Pdlim3, Penk, Pfdn1, Pgam1, Phb2, Phlda1, Phospho1, Pkp2, Plaat3, Plin3, Pln,
Pnrc2, Postn, Ppp1ca, Ppp1cb, Ppp1r14c, Ppp2ca, Ppp3r1, Prdx1, Prdx2, Prph, Psma2, Psma4, Psma5, Psmb3, Psmb4, Psmd11, Psme1, Psme2, Ptcd3, Pxmp2, Rab11a, Rab21, Rack1, Ramp2, Rangrf,
Rarres2, Rbis, Rbm39, Rd3l, Retreg1, RGD1561181, RGD1565157, Rgs2, Rgs5, Rheb, Rnaset2, Rnf7, Rnpep, Rpl10a, Rpl12, Rpl23, Rpl29, Rpl32, Rpl35a, Rpl39, Rps10, Rps11, Rps15, Rps17, Rps19,
Rps20, Rps3a, Rps6, Rpsa, Rsl1d1, RT1-Da, RT1-DMb, Sae1, Samm50, Sap18, Sar1b, Schip1, Sdcbp, Selenow, Septin2, Serping1, Sertad1, Sesn1, Sgcb, Slc16a1, Slc35f5, Slc4a1ap, Smim7, Snrpel1, Sod1,
Spag9, Sparc, Sparcl1, Spcs3, St3gal5, Stmn1, Stx7, Sycn, Tagln2, Tbca, Tbce, Tceal9, Tcp11l2, Tfrc, Tgoln2, Timm13, Tle5, Tmed2, Tmed7, Tmem126a, Tmem256, Tmem50a, Tmem65, Tnfrsf12a, Tnfsf12,
Tnni3k, Tpm1, Tpt1, Trim63, Tsc22d3, Txnip, Tyrobp, Uqcrh, Urod, Vegfa, Vim, Vps4a, Washc3, Wtap, Xirp1, Ybx1, Zfand6, Zfp36l2, Zfp638

Down-regulated or lower (281):
Acaa2, Acadl, Acads, Acot13, Acsl1, Acss2, Actn2, Adi1, Adora3, Adra1b, Ahdc1, Ak3, Akr1a1, Akr1b1, Akt2, Ankmy2, Aoc3, Araf, Arf5, Arl2bp, Asic3, Atp1b1, Atp5f1d, Atp5mc3, Baat,
Banf1, Bckdk, Bpnt1, Bri3, Bsg, Btbd1, Btf3, C18h18orf32, C1qbp, Cacna2d1, Capn15, Cavin3, Ccdc141, Ccdc167, Ccdc28a, Ccnd2, Chst10, Ckm, Clpx, Clu, Cnot8, Copa, Cox10, Cox18, Cpd,
Cpt1b, Cs, Csrp1, Cstb, Ctbp1, Cxxc5, Cyp4b1, Dab2ip, Dapk1, Dctn5, Dcun1d5, Ddi2, Ddit4l, Ddx6, Dhrs11, Dkk3, Dlc1, Dnpep, Doc2g, Dpm2, Dram2, Dsp, Dusp7, Efnb3, Ehd4,
Eln, Faap24, Fblim1, Fbxo9, Fbxw5, Fhl2, Fundc1, G3bp2, Gbe1, Gfm1, Ghdc, Glod5, Golga4, Gpc1, Gpx3, Guk1, Gypc, Hadh, Hadhb, Hand1, Hbs1l, Herpud1, Hip1, Hmga2, Hopx,
Hrc, Hrg, Hspa5, Hspb6, Ibsp, Id3, Igfbp5, Immt, Inha, Inhbe, Irx4, Itga7, Itgb1bp1, Kansl2, Kcna2, Kcnt1, Kdelr2, Kgd4, Kiaa1191, Kmt2b, Kmt5c, Lage3, Ldb3, Ldha, Ldhal1,
Lman1, LOC100125365, LOC685548, LOC690109, Lrrc4b, Ltbp4, Lzts2, Macrod1, Maf1, Mag, Map1a, Map2k5, Marchf6, Mbd3, Mccc1, Mdfic, Mdh2, Med1, Med25, Mfge8, Mfn2, Mgat3, Mims1, Mknk1, Mmp2,
Mpc1, Mrfap1, Mrpl15, Mrpl28, Mrps16, Mrps24, Mrps35, Mrps5, Msl2, Mxd4, Myadml2, Myh11, Mylk3, Napa, Ndufb5, Ndufs7, Nexn, Nipsnap1, Nlgn2, Nme2, Nnt, Nploc4, Nptxr, Obscn, Otud4,
Pabir1, Pacsin2, Pcbp1, Pde4dip, Pdk2, Pecr, Perp, Pgap6, Pgk1, Pitpnb, Pkig, Pklr, Pla2g5, Plaa, Plcg1, Plekhf1, Plpbp, Plpp3, Plpp7, Pmpca, Pnpla2, Popdc2, Ppif, Ppp1r9b, Psmd3,
Psmd4, Puf60, Pyroxd2, R3hdm2, Rab11b, Rab11fip5, Raly, Ran, Rbpms2, Rcan2, Rere, RGD1561117, RGD1565889, Rhot1, Rnf114, Rpl10, Rpl6, Rrad, Rraga, Rrp7a, Rtn2, S100a16, Sars1, Scn4a, Scn7a,
Sdhb, Sdhd, Secisbp2l, Serpini2, Sert1, Sgta, Slc25a4, Slc38a2, Sln, Smad5, Snw1, Son, Sorbs1, Sorbs2, Sox18, Spns1, Stx4, Sub1, Dst, Tacr1, Tagln, Tcf4, Tfam, Tfg, Thada,
Timm10, Timm23, Timm8a1, Tmem204, Tmem38a, Tmem50b, Tnni3, Tns1, Tob2, Tpd52l1, Tpm2, Tsc22d4, Tspan3, Ttn, Tubb4b, Ube2b, Ube2z, Ucp2, Uqcrc2, Usp47, Usp5, Vdac2, Vdac3, Vps51, Vtn,
Wsb2, Ybx3, Yju2b, Zbtb7a, Zeb1, Zfp36l1

Set: Clemastine-5.4 mg/kg in CMC-Rat-Heart-5d
